Organism: Homo sapiens
Source: Harmonizome dataset LINCS L1000 CMAP Signatures of Differentially Expressed Genes for Small Molecules
Set type: small molecule perturbation
Association: gene-small molecule associations by differential expression of gene following small molecule perturbation
Measurement: gene expression by L1000 assay

Increased expression (112):
NFKBIA 1060P11.3 CDKN1C ASNS FLOT1 ICAM1 DLC1 VEGFA NDRG1 RND3 NUPR1 SHMT2 H2AC8 RIT1 PROM1 CDKN1B PMAIP1 GSTM3 CRIP1 DDIT3 ERP29 GRN FOXO3 VWF TRIB3
FOSB PSAP CHAC1 STC2 KRT19 ZNF451 ATF3 RAP1GAP GADD45A H2BC12 PER1 RCAN1 FLNB H1-2 SYT1 TTC39A PLPP3 CCNB1IP1 SLC3A2 NAMPT SERPINA3 H1-0 UPP1 KDM3A S100A10
NFIL3 SLC7A11 DUSP1 H2BC5 YARS1 MYC S100P HILPDA H2AC6 CLIC4 ARHGEF2 ATF4 SOX4 PNKP RBMS1 DDIT4 SNHG32 CRISPLD2 AARS1 H2BC21 ID2 ZBTB35 ADGRG1 KLF2 GAS7
CEBPG FHL2 KLF4 PCK2 ANXA4 TP53 ENO2 CCNG2 KCNE4 ARG2 APOLD1 RHOB TXNIP FOXJ3 TSC22D1 H1-10 TSC22D3 CARS1 GADD45B MAP1B PENK SARS1 PPP1R15A TUBB2B MT1M
KLF6 TAC1 NEDD9 PELI1 HMOX1 JUN SAT1 H2BC12L WARS1 IFRD1 FOSL2 TIPARP

Decreased expression (66):
ACTG2 ADAMDEC1 ADH1B ALOX5AP ATF5 BAG3 BASP1 BCHE CD58 CDC25A CFH COL4A5 CRISP3 CXCL10 CXCL11 CXCL9 DCN DEFB1 DEGS1 DNAJA1 DPYD FAM3C FASTKD5 GATM GBP1
GINS1 GUSBP11 HHEX HLA-DQA1 HLA-DQB1 HNMT HPGD HSPA1A IFI44L IGHM IGKV1-5 IGKV4-1 IGL IGLJ3 IGLL3P IGLV2-23 IGLV3-19 INSIG1 JCHAIN JMJD6 LAPTM4B MAGEA3 MAGEA6 NACC2 PCDH7
PCK1 PID1 PLA2G7 PPIF PSMD11 PVALB SAMSN1 SFPQ SH3BGRL SLBP SPINK1 TNFSF10 TSEN2 TUBA4A TUBB4B ZCCHC2

Gene set: BRD-K86574132_-666_MCF7_6.0_h_48.0_um
